Organism: Homo sapiens
Source: Harmonizome dataset Tahoe Therapeutics Tahoe 100M Perturbation Atlas
Set type: drug perturbation
Association: gene-drug perturbation associations by differential expression of gene following drug perturbation
Measurement: gene expression by RNA-seq

Increased expression (100):
CEACAM6 ASPH HSP90AA1 FTH1 INTS6 PM20D1 KRT18 TMSB10 CXCL8 CLU CEACAM5 SLC38A1 KRT7 THSD4 PDE4D YWHAZ PRDX1 CCND1 EGR1 ANXA2 CST3 CPE CYP24A1 HNRNPA2B1 GRAMD1B
KRT8 S100A10 RPS6 FTL ENO1 PKM PTMA NUCKS1 IGFBP5 YBX1 NQO1 HSP90AB1 SLC7A11 RPLP1 RNF213 CES1 SEMA3C CAV1 GPRC5A PABPC1 GSTP1 HNRNPA1 CHML IMMP2L DSPP
UGDH RPS12 HSPD1 AKAP12 RPS17 IFI6 SCD RPS3 RPS24 PHLDB2 LANCL1 APLP2 AREG GNAS RPL37A TXNRD1 MYOF CSDE1 DST AKR1C1 RPL11 RPS8 SERF2 PLOD2 B2M
POTEF APP LOC112694756 TPM4 RPLP0 RPLP2 RPL19 FN1 MAP7 IER2 NHS NR3C1 PA2G4 EIF2AK2 CHD3 RPS25 RPL12 VOPP1 EFNA5 ACTG1 KTN1 SLC12A2 RPS2 DCBLD2 RAB10

Decreased expression (100):
EGFR, ERO1A, NDRG1, FAM13A, CAMTA1, TMEM165, TMTC2, HSPA5, RICTOR, SEC31A, P4HA1, NGLY1, FHIP1A, RBPJ, BRWD1, DNAJC3, ZC3H11A, ANKHD1, HSP90B1, RAB1A, TBC1D22A, AGO2, OGA, SPAG9, PATJ,
SOD2, PTGS2, TOP1, MON2, BIRC6, ZNF292, KMT2E, SRP54, KANSL1, GOLGB1, KDM2A, WDR45B, WASF2, FNIP1, PRRC2C, BNIP3L, USP34, CD55, SLC9D1, UBA6, ANKRD12, GFPT1, P4HB, HDLBP, KDM5B,
SEPTIN2, ANO6, DSCAM, GSK3B, KMT2A, ZNF638, ZBTB20, UVRAG, SEC24D, COPA, ARRDC3, ASH1L, SUCO, GBE1, SCFD1, UBE2D3, ARID2, HM13, KCMF1, LRBA, PUM2, SMG1, ROBO1, BRWD3, RNF19A,
USP9X, DTNA, PPFIA1, RNMT, NIPBL, ADAM17, HOOK2, H1-0, FBXO11, TMF1, DDX17, PTPN12, MARK3, RAPGEF2, MORF4L2, NFAT5, KDM3A, ARID4B, SEMA4B, PPP6R3, RABGEF1, SLMAP, NAMPT, ZKSCAN1, ARFGEF2

Gene set: Dinaciclib_NCI-H1573
Dinaciclib perturbation in NCI-H1573 cell line (Tahoe Therapeutics)
